MAPK14 LJP001 MCF7 24H:BRD-K52751261-001-02-0:10
Homo sapiens, KEA3, L1000FWD kinase drug targets library

Content: genes that change under drugs that target the kinase (L1000)

Genes (462):
AAK1, ABCC4, ABCG1, ABHD6, ABL1, ACACB, ACAN, ACSL1, ACSL5, ACTR10, ACYP2, ADGRG2, ADGRG6, AEBP1, AGL, AHNAK, AHNAK2, ALDH1A2, ALDH3B1, ALG5, ALOX5, ANKRD36B, ANO1, ANXA1, ANXA3,
AP3S2, APLP2, APOD, AQP3, ARF3, ARL6IP5, ASRGL1, ASS1, ATP5MG, ATP8B1, AZGP1, AZU1, BACH2, BAG2, BANK1, BCAT1, BICC1, BPGM, BPIFA1, C1QA, C1QB, C1QTNF3, CA12, CA2, CADM1,
CALD1, CANX, CAPG, CBR4, CCK, CCL5, CCN4, CCNA1, CD163, CD302, CD44, CD48, CD55, CD86, CD99, CDC42EP3, CDC50B, CDH1, CDH2, CDKN3, CEACAM5, CEACAM6, CES1, CHN1, CHST12,
CHSY1, CKB, CLCA1, CLEC11A, CLEC3B, CLEC4A, CLIC5, CLU, CNIH1, COBL, COL1A2, COL3A1, COL4A2, COL5A2, COL6A1, COL6A2, COL6A3, COL9A2, COL9A3, COPS2, COPS7A, COX6A1, CPD, CPS1, CRBN,
CREB1, CSNK1A1, CTBP2, CTSB, CTSZ, CUTA, CXADR, CXCL8, CYBB, CYP1B1, CYP26B1, CYP3A5, CYP4B1, DACH1, DBT, DCN, DDHD2, DDX3Y, DDX5, DEFA5, DEFB1, DEPTOR, DICER1, DIRAS2, DKK1,
DNAJA1, DNAJC12, DNASE1L3, DNMT3B, DPY19L1, DSC2, DSE, DUSP10, DYNLT1, EFEMP1, EFHD1, EIF1AY, EMP1, EMP3, ENPP2, EPHA3, EPHX1, EVI2A, F3, F5, F8, FABP5, FABP7, FADS1, FADS2,
FAM234B, FBL, FBN2, FCGBP, FCGR2A, FEZ1, FGFR3, FGL2, FHIT, FIS1, FKBP11, FNBP1, FOLR2, FOSB, FRY, FSTL1, FXR1, FZD5, FZD6, GABARAPL1, GABRP, GALNT3, GALNT7, GCH1, GLCE,
GLDC, GLUL, GNAS, GOLGA8H, GP2, GPM6A, GPM6B, GPR137B, GPRC5A, GRB7, GREM1, GUSBP11, GYG2, H2AC25, H2BC12L, HIRA, HLA-DPA1, HLTF, HMGB3, HMGCS1, HOXB2, HSPA13, ID4, IDH2, IDO1,
IFRD2, IGFBP5, IGFBP7, IGHM, IGL, IGLL3P, IL16, IL6, IMPA2, IMPDH2, INHBA, IPO7, IQGAP1, ISYNA1, ITGB4, JUND, KCTD12, KDELR2, KDSR, KIAA0232, KLF6, KLRK1, KPNA4, KRT1, KRT13,
KRT15, KRT19, KRT4, KRT81, KYAT3, LAPTM4B, LCN2, LDLR, LGALS1, LHX2, LIMCH1, LMO2, LOX, LPCAT1, LRPPRC, LRRN3, LSM2, LSM3, LST1, LYRM4, MACF1, MAF, MAFB, MAGEA12, MAGEA3,
MAGEA6, MAMLD1, MAN1C1, MAOB, MAPRE2, MAPT, MARCHF6, MARS1, MCCC2, MECOM, MED28, MEIS2, MFAP5, MFGE8, MGP, MINDY1, MMP11, MMP7, MOCOS, MPO, MRPS12, MS4A4A, MSMO1, MSN, MSX1,
MTMR11, MXI1, MXRA5, MYBPC1, NAT1, NAT2, NDUFB5, NDUFS4, NEBL, NELL2, NES, NFATC3, NFIB, NMD3, NOTCH2NLA, NPTXR, NPY1R, NR2F1, NRIP1, NRN1, NSA2, NUDCD3, OLFM1, OLFM4, OLFML2A,
OSBPL10, PADI2, PBK, PDCD4, PDCD6, PDE4B, PDE4C, PDE4D, PDE9A, PDPN, PDZD2, PENK, PEX11A, PIK3C2B, PIP4K2C, PKM, PLAAT3, PLAUR, PLOD2, PLP1, PLS3, PLSCR3, PMEPA1, POLR1D, POLR3C,
PPARGC1A, PPFIBP1, PPM1H, PRDX4, PRDX6, PRG2, PROM1, PSCA, PSD3, PSMA3, PSMC6, PSMD2, PSMF1, PSMG2, PTBP1, PTP4A3, PTPRG, PTPRZ1, QPCT, RAB4A, RABGGTB, RARRES1, REXO2, RGS1, RGS10,
RHOC, RIMS3, RIN2, RPL15, RPL31, RPL36, RPS21, RPS4Y1, RRP15, RSL1D1, RWDD1, RYBP, S100A14, S100A7, S100P, SCD, SCG5, SCGB1D2, SCGB2A1, SCGB2A2, SDCBP, SEC14L1, SEL1L3, SELENBP1, SELENOP,
SERINC5, SERPINA1, SERPINB7, SERPINE2, SERPINI1, SFN, SFRP4, SFXN3, SGK1, SH3BGRL, SH3YL1, SLC16A3, SLC20A1, SLC24A3, SLC25A36, SLC2A3, SLC35A2, SLCO1B3, SLIRP, SNAI2, SNAP25, SOD2, SORBS2, SORBS3, SORD,
SOSTDC1, SPARC, SQLE, SRGN, SRSF11, STAT1, STC1, STEAP1, STEAP3, STK39, STOM, STX1A, STXBP6, SULF1, SULT1A1, SV2C, SYBU, SYNE1, TACC1, TAGLN, TCL1A, TCTA, TESC, TF, TFPI,
THBS1, THOC7, TIMM9, TLR4, TM4SF1, TMBIM6, TMEM176B, TMEM45A, TMPRSS2, TNFSF10, TP53I3, TPD52, TRIM33, TSPAN1, TSPO, TTK, TUBB2A, TUBB4B, TYRP1, UBE2E1, UGT2B28, UPK1B, VDAC1, VEGFC, VIM,
VPS37B, VSIG4, VWA5A, WDTC1, WNK1, WSB1, WTAP, ZFAND1, ZFP36L2, ZGPAT, ZMIZ2, ZNF586
